Organism: Homo sapiens
Source: Harmonizome dataset NIBR DRUG-seq U2OS MoA Box Gene Expression Profiles
Set type: drug perturbation
Association: gene-drug perturbation associations by differential expression of gene following drug perturbation
Measurement: gene expression by RNA-seq

Increased expression (12):
SNRPD2, TRMT112, C19orf33, RPS18, GLS2, HSPB1, KRT18, PPDPF, LAS1L, MYL6, CDC20, MBOAT7

Decreased expression (1):
TNFRSF1A

Gene set: AD-14-QD12_1uM
Dose=1uM, 5-[1-Fluoro-3-hydroxy-7-(4-hydroxy-4-methylpentyl)naphthalen-2-yl]-1,1-dioxo-1,2,5-thiadiazolidin-3-one, Protein tyrosine phosphatase-1B inhibitor;T-cell protein tyrosine phosphatase inhibitor targeting PTPN1, PTPN2 (Novartis, 17747481)
Link: https://pubchem.ncbi.nlm.nih.gov/compound/17747481
